Experiment: ESR1 KD HUMAN GSE26298 CREEDSID GENE 479 UP
Species: Homo sapiens
Database: ChEA3 benchmark signatures
Content: genes that go up after a single transcription factor is knocked out, knocked down or overexpressed (GEO study)

Genes (350):
AAMP, ACP6, ACTB, ACTG1, ACTR10, ACTR3, ADIPOR1, ADNP, ADRM1, AHSA1, AKR1B10, AKR1C1, AKR1C2, AKR1C3, ALDOA, AMIGO2, ANXA2, ANXA7, AP1S1, APLP2, APPBP2, AQP3, ARF3, ARF4, ARL8B,
ARPC1A, ARPC1B, ARPC2, ARPC3, ATIC, ATP5F1A, ATP5F1B, ATP6AP1, ATP6V0B, ATP6V0D1, ATP6V1A, ATP6V1D, ATP6V1E1, ATP6V1F, ATP9A, B2M, BAG3, BLCAP, BLOC1S2, BLVRB, BZW1, CAP1, CAPZA1, CAPZB, CAST,
CBX1, CCNG1, CCT2, CD24, CD63, CD81, CDC37, CDH1, CDIPT, CDK4, CDKN1A, CEACAM5, CEACAM6, CEBPB, CEBPD, CERS2, CHCHD2, CHST15, CLNS1A, CLTC, CNOT11, CSDE1, CSTB, CTNNB1, CTSA,
CTSL, CYB561, CYFIP1, CYP1A1, CYP1B1, DAP3, DDB1, DDIT4, DDOST, DDX1, DDX5, DHCR24, DHX15, DIABLO, DNAJA1, DPM1, DSP, DYNC1I2, EEF1A1, EEF1A1P9, EEF1A2, EFR3A, EIF3CL, EIF3D, EIF4B,
EIF4G2, ELF1, ENO1, EPCAM, ERMP1, ERP29, ETF1, ETFA, FAM110C, FAM120A, FLRT3, FOXA1, FTH1, FTH1P5, FTL, G6PD, GARS1, GCLC, GDF15, GDI2, GGCT, GHITM, GLB1, GNB1, GPI,
GPRC5A, GRB2, GRN, GSKIP, H1-0, H2BC12, HEXB, HIF1A, HLA-A, HLA-B, HLA-C, HLA-E, HLA-F, HLA-G, HLA-J, HMGN1, HNRNPA1, HNRNPA1P10, HNRNPK, HSP90AA1, HSP90AB1, HSPA1A, HSPA1B, HSPA8, HSPD1,
HSPH1, IARS1, IDH1, IFI27, IFI6, IFIT1, IFITM2, INTS8, IRF2BPL, IRX3, ISCU, ISOC1, IST1, KARS1, KDM5B, KIAA1191, KLHDC2, KRT80, KTN1, KYNU, LAPTM4A, LAPTM4B, LASP1, LGALS3BP, LPCAT1,
LRATD2, LRP11, LRRC47, MAL2, MAPK1IP1L, MAPK6, MARCKSL1, MATR3, MDH2, MDK, ME1, METRNL, MGAT4B, MICU2, MIR21, MKNK2, MLH1, MOAP1, MORF4, MRFAP1, MSMO1, MSRB1, MT-ND2, MTCH1, MYD88,
MYL12A, MYO1B, NARS1, NCOA3, NCOA4, NDUFS5, NELFCD, NET1, NEU1, NGRN, NOL11, NONO, NOP53, NORAD, NPC2, NQO1, NSA2, NUCKS1, OAS1, OAZ1, PAPSS2, PCBP1, PDCD6IP, PDIA6, PDLIM1,
PEDS1, PFKP, PFN2, PGAM1, PGD, PGRMC1, PLEKHB2, PNRC1, PNRC2, POLE3, POLR2B, PPM1D, PPM1G, PPP1CA, PRDX1, PRDX5, PRKAR1A, PRR13, PRXL2A, PSAP, PSMA4, PSMB1, PSMC1, PSMC2, PSMC4,
PSMC5, PSMD2, PTGES3, PTGR1, PTTG1IP, RAB10, RAB1A, RAB6C, RAP2C, RARS1, RASD1, RBBP7, RBM3, RCC2, RDX, RND3, RNF114, RPL13AP6, RPN1, RPN2, RPS6KB1, RRAGA, S100A9, S100P, S1PR3,
SARAF, SDCBP, SEPHS2, SERINC1, SERINC5, SERPINA3, SET, SETP4, SF3B1, SHISA2, SLC25A6, SLC38A6, SLC7A11, SMAP1, SMARCD2, SNRPD3, SPCS2P4, SPINT2, SPPL2A, SQSTM1, SRP54, SRXN1, ST13, STAT1, STAU1,
STIP1, SULF2, SYTL2, TACSTD2, TAF7, TALDO1, TBC1D9, TBCB, TCEAL4, TFRC, TGFBI, TKT, TM9SF2, TMA7, TMBIM6, TMED10, TMED9, TOMM7, TOP1, TP53INP1, TRIM16, TRIM37, TRIP12, TSG101, TTC3,
TUBA1A, TUBB, TUBB3, TUBB4B, TXN, TXNIP, TXNRD1, UBC, UBE2L6, UCP2, VAMP3, VAMP7, VCP, VDAC1, WSB2, XPOT, XRCC5, YBX1, YME1L1, YWHAE, YWHAQ, YWHAZ, ZDHHC7, ZNF217, ZNFX1
